Capivasertib_NCI-H460
Homo sapiens, Harmonizome dataset Tahoe Therapeutics Tahoe 100M Perturbation Atlas

Capivasertib perturbation in NCI-H460 cell line (Tahoe Therapeutics)

Set type: drug perturbation
Association: gene-drug perturbation associations by differential expression of gene following drug perturbation
Measurement: gene expression by RNA-seq

Increased expression (100):
HERC4, ABL2, TM4SF1, COL8A1, SRGAP1, KYNU, FMNL2, SAMD4A, MCL1, ESYT2, GDA, TRIO, GRAMD1B, ELL2, PDLIM5, NEK7, GPRC5A, HSPA8, EZR, FLNB, GBE1, CRIM1, PRRC2C, RTN4, ATP2B1,
DCBLD2, TGFBR1, AKAP13, NT5C2, PITPNC1, SPTBN1, OGA, FNDC3A, CD44, DGKD, SH3KBP1, NBEAL1, LAMC1, USP53, GOLGA4, ZEB2, SLC2A3, CXCL8, BCAR3, ANKRD17, BMERB1, RASSF8, MYO10, EPB41L3, NFAT5,
SPAG9, PPFIBP1, CTBP2, MSN, RABGEF1, OXSR1, NCAM1, COPA, ZSWIM6, UBA6, TNFAIP3, RPS6KA3, TGFBI, PABPC1, IGF2BP3, CARD16, KMT2E, EEF2, ACVR1, RASAL2, BMP6, BZW1, CD109, MED13, ARHGAP29,
IQGAP1, EEF1A1, JMJD1C, WWTR1, TBC1D8, NPAS2, P4HB, HIVEP2, NUFIP2, RAB1A, KDM6A, CTIF, PICALM, TNPO1, ACTN4, APLP2, ANXA1, COL4A6, HLA-A, MARCHF7, ATP13A3, RBMS2, CAMSAP2, FNIP1, RAB3B

Decreased expression (100):
PDE4D CD55 NALF1 PDE3A DPP10 PDE10A PLCB1 SMYD3 FN1 PSD3 CDH13 SEMA3A LSAMP COL5A2 NCKAP5 MAML3 PRKN CYP1B1 RBMS3 CADM2 KIAA0825 SPOCK1 P3H2 EFNA5 VIM
CTNND2 IMMP2L RAD51B AGAP1 PTPRM CACNA2D3 ADAMTS6 PDE7B PCDH15 ADGRD1 FNDC3B PLEKHA5 SOX6 RTN1 PCBP3 PBX1 IGFBP3 SLC39A8 NRCAM BCAS3 SEMA3D ASPH PDE1C THSD4 ATRX
ESM1 ADGRB3 RPS23 TENM3 DST PTPRD ZBTB20 WARS1 SLC7A11 ANTXR1 NCAM2 RGS2 RPS29 ADARB2 TTC28 RPS24 SLCO1C1 PCDH9 EXOC4 DDX60 TMSB10 RPLP1 PAPPA2 TMX4 NCOA7
RPL38 SORBS2 RPLP2 DNAH11 SLC16A6 PRELID2 AEBP2 WSB1 GPC6 KCNE4 BABAM2 PDE1A PDE4B RPS27A RPL35A HNRNPU RANBP17 IRS2 CEMIP DLGAP1 CALM1 THSD7A GABBR2 RPS19 FRMD4B
